Set: BRD-K72646819
Species: Homo sapiens
Database: Harmonizome dataset LINCS L1000 CMAP Chemical Perturbation Consensus Signatures
Set type: small molecule perturbation
Association: gene-small molecule associations by differential expression of gene following small molecule perturbation
Measurement: gene expression by L1000 assay

Increased expression (234):
POLB, LDHC, CDC40, RNF114, HDAC2, PPAT, RER1, KDELR2, ETF1, ZMYM6, GCHFR, NDST4, GLO1, PACC1, CLN5, INTS8, TGDS, POP4, SPA17, PSMC1, NAA50, SRP54, LIG4, HSPA14, USP1,
ESD, PSMB7, PPP1R2C, EHF, PALS1, ING2, PEX11B, GALNT3, RFC1, ADI1, EFHC2, PRUNE1, ERCC6L, APH1B, HSDL2, ACTR2, ABITRAM, ARPC5, GPR6, COIL, UCHL3, SLC14A1, RINT1, VAMP3, GOLGA7,
ATP6V1A, E2F5, SLC25A14, ANTXR1, ANKRD27, RIT1, PEX13, ASH2L, UQCRFS1, PRPF18, BTC, BNIP2, CCNE2, EYA3, STIL, TEX30, INTS12, PAX9, DDHD2, IAPP, VRK1, PRKAA1, ANKHD1, DCUN1D2, LSM3,
PPP1R2, CDC123, GTF2A1, COG5, OSTF1, EIF2S2, ST3GAL5, TMEM38B, SNX3, TOR1B, PIAS2, HEXIM1, AKAP3, HSF2, POLE3, NDUFS3, DONSON, DBF4, FOXE3, ACSBG2, PDE6D, MKRN2, STRAP, PRELID3B, RSU1,
E2F6, CYTH1, STMN1, MLF1, WDR41, GLRX5, CTNNBIP1, MALT1, SRF, RIBC2, RAP1B, MRPL44, KLHL9, FAF1, OBI1, WRAP73, FIRRM, NLGN4X, VCPIP1, DEPDC1, UBE2S, GLMN, NSG1, RRAGA, VPS26C,
POLR2L, CUL2, SLC25A46, CINP, TMEM70, IFI30, DHX57, CYB5R4, GTF2B, IQCB1, FNTA, PPP1R12A, STK26, MED4, YIF1A, PLK4, NUP160, BAG4, SMAD5, TMEM168, ACTN3, RNF14, TRAK2, RAB23, SLC35A3,
GAPDHS, MFAP3, ITGAE, RANBP9, PSMD6, CORT, RYK, MPP1, MRPL35, PAPOLA, ASNSD1, PSMA4, NSD3, GTF2H5, HOXA1, LRRC15, CR1, AREG, USP15, JAK2, CHUK, ODC1, ETFA, BNIP3, GFPT1,
TRIT1, COMP, STAM, ACTL6B, USP39, SMC2, PHTF2, ATAD2, NUP155, GSTM3, NKX2-2, CABYR, GFI1B, MYL12A, TARDBP, RNF141, RP2, FAM171A1, TMCO1, S100A5, FIP1L1, RASSF8, COPB1, CCDC59, EBAG9,
ANO3, CA3, ADIPOR1, COPS2, EGR4, URI1, PPP1CC, PRIM2, WDR26, NRAS, H1-2, TXNIP, TSG101, SELENOW, KPNA5, AURKC, CSDE1, CPAP, SYNDIG1, SLC25A36, ELOC, CDC37L1, RCHY1, NUSAP1, NDC1,
CDC6, PPP2R3C, POLR2D, CNOT8, WASF1, STEEP1, NUDT1, KATNA1, MTERF1

Decreased expression (228):
MOCS1, SEC24C, FZD2, MTUS1, SLC38A7, SLC12A7, TCF7, ETV5, MAN2C1, RABEP2, MAPK8IP3, ICAM1, LIG3, CDK10, APBA3, CLSTN3, GBA1LP, ATP13A1, ARID5B, NUP210, TLE1, CNNM2, CTC1, FBXW4P1, RHOT2,
AP1G2, PCBD1, IGF1R, SLC4A2, SPRY2, BCL3, PHACTR4, MAGI1, GSTK1, PLEKHA1, SGSM2, ADGRL3, ITGA7, COL1A1, TRIM9, MED12, IL19, NOP53, LONP1, NAT9, CXCL14, EPHB3, ABL2, VAC14, PTPN6,
HNRNPA3, SETD5, MAP3K12, MTCL1, HGS, KDM4B, HHLA1, ARID1A, ZMYND8, GGT5, EGFR, HIP1R, COL5A3, EWSR1, GALNT6, WDR45, RUSF1, CX3CL1, ZNF76, SFSWAP, TNIP2, POLR3E, ARHGEF40, TNFSF10, BTBD18,
ABLIM1, ADCY1, ATXN2, SMARCC2, DLG5, NCOR2, OPRPN, JADE1, OR10H3, RRAD, SIN3B, NFKB1, ACAD10, MACF1, TLE5, NFIB, ZNF500, WNT11, RGL2, ARSA, CORO7, RNF24, STRA6, RNF39, ATP9A,
BCL6, MED15, METTL17, PIEZO2, NOP14, NDRG2, KIAA0319L, SEC31B, DNM1, SBNO2, WBP2, FRY, DEFB4A, ITIH5, PGS1, RALGDS, PCIF1, CHD9, KIF3B, ACADS, RNF122, ATP9B, TTC31, TMEM161A, USB1,
ZNF611, CCDC93, TMCC1, TRADD, ARID5A, TAOK1, BAZ2A, SDHA, LRRC41, CARD10, RHBDF2, F2R, SMG9, ADGRG1, GRK5, APBB3, PLK3, MC1R, DELE1, INHBC, ENO2, DDR1, OPHN1, GRIN2A, BCKDK,
MAPRE2, INTS3, INVS, INPP5K, NBEA, FMO4, ADORA2B, GRB10, AATF, ZNF721, NAGPA, LAMB2, CLCN7, LMNA, UBE3B, HAUS2, CFDP1, MORC4, MT1HL1, CROCC, HSF4, IL20RA, ADAMTSL4, IL36G, FLCN,
CD63, IGF2BP3, PIM1, IER5, FLOT2, PTCH1, SH2B1, GPLD1, ACD, CLUHP3, CDK5RAP3, MAZ, SLC16A2, HDAC11, ETV1, DPY19L1, NGF, POMT2, GATB, GMIP, SPON2, RGS11, MCPH1, MYO15B, FHIP2B,
ABCA3, PPFIBP2, HSPA6, FASN, TACC2, ECHDC3, MAP7D1, CNNM3, CTBP1, FRAS1, AKAP8, ELAC2, PIK3C2B, MAPK7, MUTYH, ZBTB7A, KLF7, PGLYRP4, CRTC1, ETV4, FBRS, PIK3IP1, AXIN1, NAV2, ACADVL,
WDR59, ZNF324, MVP
